Organism: Homo sapiens
Source: Harmonizome dataset Carcinogenome Chemical Perturbation Carcinogenicity Signatures
Set type: small molecule perturbation
Association: gene-small molecule perturbation associations by differential expression of gene following small molecule perturbation
Measurement: gene expression by L1000 assay

Increased expression (26):
- CARMIL1 (capping protein regulator and myosin 1 linker 1)
- NUDT9 (nudix hydrolase 9)
- ADGRE5 (adhesion G protein-coupled receptor E5)
- CBR3 (carbonyl reductase 3)
- HERC6 (HECT and RLD domain containing E3 ubiquitin protein ligase family member 6)
- STK10 (serine/threonine kinase 10)
- DYRK3 (dual specificity tyrosine phosphorylation regulated kinase 3)
- STIMATE (STIM activating enhancer)
- NOL3 (nucleolar protein 3)
- RAB11FIP1 (RAB11 family interacting protein 1)
- MOK (MOK protein kinase)
- RPP38 (ribonuclease P/MRP subunit p38)
- ANO1 (anoctamin 1)
- ZNF589 (zinc finger protein 589)
- RELB (RELB proto-oncogene, NF-kB subunit)
- MAP3K4 (mitogen-activated protein kinase kinase kinase 4)
- CYCS (cytochrome c, somatic)
- MLLT11 (MLLT11 transcription factor 7 cofactor)
- LCN2 (lipocalin 2)
- RRAGA (Ras related GTP binding A)
- DRAP1 (DR1 associated protein 1)
- IKZF1 (IKAROS family zinc finger 1)
- NOSIP (nitric oxide synthase interacting protein)
- SKIC2 (SKI2 subunit of superkiller complex)
- VGLL4 (vestigial like family member 4)
- TEX10 (testis expressed 10)

Decreased expression (19):
SCAND1, GNAS, IARS2, DERA, PPP2R3C, ZDHHC6, MAPK13, HAT1, CDKN1B, CPSF4, WASHC4, CCNB2, CSK, LDHD, RALA, FBXL12, HMG20B, CCNH, GLIPR1

Gene list: CRCGN009_HEPG2_24H:P09
dibenzo-p-dioxin 9.9 um perturbation at 24 h in HEPG2 (Carcinogenome)
